Organism: Homo sapiens
Source: Enrichr library LINCS L1000 Chem Pert
Set type: genes differentially expressed after treatment with a drug or compound
Resource: https://clue.io/

Up-regulated or higher (42):
ADRA1A, AGER, APOA1, C2CD2, CCND2, CEP104, CRTAP, CXCR4, CYP51A1, DMWD, DTNA, EI24, EPOR, HAVCR1, IDH3A, IGHM, ITGA2B, KCNS3, L1CAM, LPAR2, NEU2, NOX1, NR3C1, P2RY14, P2RY2,
PMS2P5, PPP1R14B, PRKX, PROM1, PSMD10, RBCK1, RFX1, SERPINA6, SLC14A2, SLC29A1, SYNRG, TAPBPL, TBC1D1, TBXA2R, TMEM156, UBR7, WASHC3

Down-regulated or lower (43):
- ADAMTS6 (ADAM metallopeptidase with thrombospondin type 1 motif 6)
- AGK (acylglycerol kinase)
- AGPAT4 (1-acylglycerol-3-phosphate O-acyltransferase 4)
- AKR1C1 (aldo-keto reductase family 1 member C1)
- ALDH18A1 (aldehyde dehydrogenase 18 family member A1)
- APOC4 (apolipoprotein C4)
- ASGR2 (asialoglycoprotein receptor 2)
- ASMT (acetylserotonin O-methyltransferase)
- BRCA2 (BRCA2 DNA repair associated)
- CALM1 (calmodulin 1)
- CBLB (Cbl proto-oncogene B)
- CD33 (CD33 molecule)
- CDC42BPA (CDC42 binding protein kinase alpha)
- CHIC2 (cysteine rich hydrophobic domain 2)
- CIB2 (calcium and integrin binding family member 2)
- COPE (coat protein complex I subunit epsilon)
- CPLANE1 (ciliogenesis and planar polarity effector complex subunit 1)
- CREB1 (cAMP responsive element binding protein 1)
- DENND2D (DENN domain containing 2D)
- DHRS2 (dehydrogenase/reductase 2)
- DIAPH1 (diaphanous related formin 1)
- DSP (desmoplakin)
- DUSP3 (dual specificity phosphatase 3)
- EHD1 (EH domain containing 1)
- ELK4 (ETS transcription factor ELK4)
- GAR1 (GAR1 ribonucleoprotein)
- HSD17B11 (hydroxysteroid 17-beta dehydrogenase 11)
- LSR (lipolysis stimulated lipoprotein receptor)
- LYRM1 (LYR motif containing 1)
- MNAT1 (MNAT1 component of CDK activating kinase)
- MYL9 (myosin light chain 9)
- RAB27A (RAB27A, member RAS oncogene family)
- RACK1 (receptor for activated C kinase 1)
- SLC25A16 (solute carrier family 25 member 16)
- STIMATE (STIM activating enhancer)
- TBC1D31 (TBC1 domain family member 31)
- TRAPPC13 (trafficking protein particle complex subunit 13)
- ZNF783 (zinc finger protein 783)
- ZNF821 (zinc finger protein 821)
- ZNF83 (zinc finger protein 83)
- ZNF862 (zinc finger protein 862)
- ZNF91 (zinc finger protein 91)
- ZNHIT2 (zinc finger HIT-type containing 2)

Gene set: CPC017 ASC 24H-ic 261-10.0
